MTMR2
Homo sapiens, CM4AI KOLF21J CRISPRi Gene Perturbation Atlas, Harmonizome

Up-regulated genes (219):
ACP7 ADRA2B AKR7A3 ALG6 ANKRD33 ANKRD63 ARHGEF11 ARHGEF6 ARMH2 ASB15 ASCL5 ASH1L ATF5 ATP6V0D2 B3GNT6 BATF2 C16orf96 C17orf100 C17orf113 C1orf162 C1QL4 C9orf152 CA5A CACNA1S CAPS
CCDC170 CCDC38 CCNI2 CD96 CD99L2 CDC42SE1 CDC45 CDKL4 CEBPA CELA3A CELF3 CENPI CEP164 CGB7 CGNL1 CHRM4 CHRNA10 CINP CLCF1 CMTM2 CPSF4L CRB1 CRYAB CSAG3 CSNK2A2IP
CTNNA2 CXCR4 DLGAP5 DLK1 DLK2 DNAJB13 DND1 DOK7 DOP1B DSG3 ELF4 EREG ESPNL ETS1 EYA4 FABP12 FAM149A FAM187B FAM222A FBXW11 FCAMR FES FNDC11 GBA3 GDF7
GINS4 GIPC3 GOLGA3 GOLGA8N GPAT2 GPR52 GPRC6A GSTA2 H3-7 H4C12 HCAR1 HEPN1 HGD HKDC1 HLA-DPA1 HRG HSD17B13 IBSP IGSF23 IL27 INHBC IRF8 KANSL1 KCNA5 KCNK9
KCNT2 KIF12 KLK4 KLRC1 KRT80 LAG3 LECT2 LOC124903233 LRRC10B LSAMP MAGEA2 MAPK8IP2 MCEE METTL21C MFAP4 MYH13 MYZAP NANOS3 NPAP1 NTF4 ODAPH OLAH OPTC OR2AJ1 OR4D10
OSTF1 PARD6A PATL2 PCDH19 PCDHAC1 PCDHGA4 PDE4DIP PIK3CG PINX1 POC1A POSTN PPP1R3A PRAP1 PRDM16 PROZ PRPF3 PRSS22 RAB36 RAB9B RBFOX1 RGR RGS8 RND1 RNF180 RNF225
RSPO3 RXFP1 S100A14 SAMD14 SBSN SCG2 SCN3B SCNN1G SCT SERPINA11 SERPINB3 SEZ6L SH3GLB2 SIRPB1 SKA3 SLC16A11 SLC16A8 SLC22A24 SLC22A31 SLC28A2 SLC46A3 SLCO2B1 SMIM41 SNX20 SPATA13
SPHK1 SPINK6 SPRN SQOR STEAP4 STX2 SYT15 SYT15B TAF10 TAF2 TAFA3 TAOK3 TAS2R13 TAS2R31 TAS2R46 TBX1 TBX20 TDRD1 TEKTL1 TEX29 TEX50 TFAP2A TGM1 TM4SF20 TMEM217
TMEM86B TMPRSS12 TRIM7 TRPM8 TRPV3 TSSK4 TXNDC8 UBE2U USP10 VCX3A VNN1 VPS13A VPS25 WDR87 ZC3H11D ZFPM2 ZGLP1 ZNF648 ZNF91
